A549 HESPERADIN 1ΜM 72H
Homo sapiens, Enrichr library Sciplex Drug Perturbation Signatures 2025

Set type: genes differentially expressed after treatment with a drug or compound
Resource: https://jaspar.elixir.no/

Up-regulated or higher (500):
MCU NINJ1 PTPN14 MATN2 CSNK1D PSEN1 IGFBP4 CRIM1 CSTPP1 MEGF8 TRIP4 PGRMC2 NEDD9 PTPN11 SMAD3 GFM1 KIAA0232 RPS19 NRAS TEAD1 PCM1 EFNA5 FAU RFK LDLR
KCNK1 PCYOX1 HMGCS1 RBMS2 SPINT2 BMP1 MBNL2 GNPTAB MACF1 DDX17 MELTF ATP2A2 CUL3 MLXIP ATXN3 CTNNA1 SLC41A2 PTGS2 TSPAN15 FLNA ABTB3 ACBD6 CST3 MAP3K8 CD151
GPC6 ENAH ZFP36L1 WIPF1 TMCO1 ARL15 COP1 PDLIM1 MICAL3 LGSN RBMS1 BIRC6 MBNL1 ZNF782 RNF19A SYTL2 GCNT2 MLLT3 VTN ROCK2 TGFBI UTRN GOLGB1 CPPED1 GRN
GNB5 GAB2 SFT2D2 MAP1B DENND5A S100A4 RIN2 RABAC1 SLC35F5 MMP24 ALCAM GOLGA4 FAT1 PPP2CB TGFB2 ARID4B PROCR ITM2C PLS3 DPYSL2 VPS13C CA12 EPS8 GOLPH3 NUDCD3
COL18A1 BICD1 RHOQ PHACTR4 EPHB2 CABLES1 SULF2 CTPS1 PRKD1 MKLN1 STAT1 TNFRSF10D TNFAIP1 FDXR ANO10 ABTB2 FGD6 MAP4 PABPC1 CAPN2 EZR TFPI2 DST RNF103-CHMP3 MYADM
RPL12 EPS8L2 CYFIP2 TFPI SACS ATP9A DSG2 ETFA SMC6 IL6ST GALNT10 PRRC2B ANKRD28 FSTL3 SPECC1 LAMTOR4 PARD3B WNT7B PLXNB2 ADAM10 TNFSF15 MAP4K4 ELOF1 ITGB1 CAMSAP2
KDELR1 RYBP PLD3 EHD2 NBR1 DOCK5 PIK3C2A ANXA2 LTBP1 RAI14 RASAL2 LAPTM4B RSPO3 TP63 USP53 SETD7 CDR2 BAX EIF4G3 IGF1R LRRFIP2 ACTN1 WWC1 SETD2 HIF1A
SMIM14 HOOK3 CAPZA1 GCNT3 WAPL PTPRM TSPAN3 GCC2 APPL2 AOPEP TTC19 CTSS DUSP16 PSME4 BMPR1B ABLIM1 ABHD2 HSPB1 SCARB1 AP1S3 TNFAIP8 FAM13B ITFG1 CLIP1 CAP1
ATOSA PRICKLE2 TMOD3 YIPF4 AFF4 RASEF GPCPD1 APP TIPARP SIPA1L1 OPN3 ATRX HLA-E SEMA3C JUP DUSP5 SOS2 TSPAN14 PARM1 NRG1 MRTFA HAVCR1 GNAS PLCD3 RPS27L
DENND11 LRP10 TIGAR TUBA1A ARL4C SETX SLC7A11 PLAUR TGIF1 DUSP10 OPTN S100A11 PDE3A MICU1 XPR1 MYH9 ALDH1A1 PFKFB3 SYNE2 SSH1 PCDH9 ANXA4 SRGAP1 CEMIP2 PAPPA
LACTB2 SLFN5 RNF115 GDE1 RUSC2 ARHGAP9 PERP EDN1 PALLD CHD1 METAP2 TM4SF20 TMPRSS4 TM7SF3 KMT2E FOXO1 AEBP2 CAPNS1 EGFR DCBLD2 PTPRK CAMK1D SYNPO UACA NBEAL1
SWAP70 PAWR MYL6 SAMD8 MDM2 BHLHE40 LIMCH1 LASP1 DSTN HSPG2 RBPMS CHORDC1 REEP5 GPR135 EPDR1 SH3RF1 DRAM1 RAPH1 DOCK4 TGFBR1 TPD52L1 FDFT1 SAMD4A DMXL1 ITGAV
TRAM1 ABCC4 MYO6 RAB11FIP1 SMURF2 AKAP13 MFSD12 BTBD7 BNIP3L ARHGAP5 BICC1 ZYX XPC LITAF CASK ACER3 CEP350 CLU FBXL2 PPP2R5C FAT3 ANXA1 ARHGEF12 CALD1 MYOF
USP9X MED29 NTN4 SDC1 NR3C1 IGSF1 NEDD4 PPP1R9A CPEB4 PTPRF BDP1 GOLM1 PDXK YWHAZ NAMPT SPTBN1 PRSS23 CYP20A1 TRIO POTEF GPRIN3 ERC2 SEMA4A PLPP1 ABHD12
SOX4 CLMN HEATR5A PICALM FLII ATP1B1 CALM1 DYRK1A MAML2 ESYT2 SPAG9 EREG LUZP1 ACER2 BCL2L1 ZNF704 NCEH1 PARD6B LMCD1 ARIH1 KLHL5 ADGRG6 KLF10 RTN4 PTBP3
RSU1 B4GALT1 DGKD ADAM9 HKDC1 NFAT5 HUWE1 LPIN1 PACS1 JAK1 CD81 UBC MGLL TANC2 TPT1 TPM1 UBE2D3 AMBRA1 EPHX1 STOM INVS TAOK1 IRS1 ACTN4 ACYP2
FRMD3 CAPZB UBE2H TTC28 PLCH1 LURAP1L ATP8B1 CD59 ALDH3B1 PRKCE ACTR2 STAT3 CFLAR FAM107B NRP1 SERPINE1 ZFHX3 SFTPA2 SPPL2A COL4A3 ZNF207 AFF1 TACC1 ZMAT3 ANAPC16
MMP7 LONP2 CLDN1 GBE1 TCP11L1 KTN1 BMPR2 TRPM7 TTC17 MIDEAS H6PD YWHAB TGOLN2 BCAS3 GPX2 AHNAK2 C3 ASAP1 FARP1 CPLANE1 IRAK2 CNST GLIS3 HIP1 ZBTB20
CAVIN1 FGFR1 SREBF2 DSCAM KLF6 DENND4C ZNF33B CYTH3 MTHFD1L TXNRD1 RND3 CD63 ARHGAP29 KLF7 CLIC1 PGM2L1 RAB31 CDC42BPA STK38 MUSK AKT3 CLSTN1 TNS3 RFX7 TSKU
BAZ2B MPRIP MYO1B TPM4 ZSWIM6 VPS53 TGFBR2 ATL3 TNFRSF10B PCSK5 ALPK2 SMIM29 BBC3 MTDH CMIP EXT1 GALNT1 SVIL TJP1 MAP4K3 NRIP1 PRXL2A ABCC1 PLOD2 RPS6KA3

Down-regulated or lower (500):
ABCC2, ABCC3, ABL2, ADGRL2, AFG2A, AGFG1, AGR2, AHCYL2, AHI1, AK1, AKAP1, AKR1B10, AKR1C2, AKR1C3, ALDH3A1, ALG8, ANK3, ANLN, ANP32B, ARB2A, ARHGAP11B, ARMC8, ARRB1, ASAP2, ASH1L,
ASPH, ASPM, ASXL1, ATAD2, ATAD5, ATG7, ATIC, ATP2B1, AVPI1, BASP1, BAZ1B, BICDL1, BLM, BPTF, BRCA1, BRCA2, BRD4, BRI3BP, BRIP1, BSG, C5, CACNA1D, CACNA2D1, CACNB2, CALR,
CALU, CAPN7, CARMIL1, CARS1, CCAR1, CCDC138, CCDC57, CCND1, CCNI, CCNT1, CCT2, CCT4, CD44, CD55, CDC27, CDCA2, CDIN1, CEACAM6, CENPE, CENPF, CENPP, CEP128, CEP55, CFAP44, CHST11,
CKAP4, CLASP1, CLASRP, CLIP2, CLNS1A, CMSS1, CMTM8, CNOT10, CNTN1, CNTNAP3, CNTNAP3B, COA1, COL5A2, CPLX2, CPSF6, CSE1L, CSGALNACT1, CSNK2A2, CSPP1, CUEDC1, CUX1, CYB5B, CYP24A1, DARS1, DDX46,
DDX56, DENND1A, DENND5B, DHDDS, DIAPH3, DKK1, DLG1, DLGAP3, DNMT1, DYNC1H1, DZIP1, ECT2, EFTUD2, EHBP1, EHMT1, EIF3A, EIF3K, EIF5AL1, ELP4, EML4, ENO1, ENOSF1, EPB41L1, EPN2, EPRS1,
ERI3, ERMP1, ETV4, EVA1C, EXOC4, EXOC6, FADS2, FAF1, FAM168A, FANCA, FANCI, FANCL, FARS2, FASN, FASTKD1, FBL, FBXO11, FBXO17, FCGBP, FHIT, FN1, FNBP1L, FOXJ3, FOXK1, FOXK2,
FTH1, FTL, FUS, GABRB3, GALNT2, GAPDH, GCLC, GCLM, GINS1, GLG1, GLYR1, GMPS, GNE, GNPDA1, GPATCH8, GPD2, GPRC5A, GRAMD1A, GRAMD1B, GSR, GTF2I, GTF2IRD1, GTF3C2, GTSE1, HACD3,
HDAC4, HDLBP, HECTD4, HELLS, HIBADH, HMGB1, HNRNPC, HNRNPF, HNRNPK, HNRNPU, HP1BP3, HSP90AB1, HSP90B1, HSPD1, IARS1, ICE2, IGF2BP3, IGSF11, ILF3, IMMP2L, IMMT, INTS7, IPO7, IPO9, IQGAP2,
IRS2, ITGA3, ITGA6, ITGB5, KANSL1, KARS1, KAT6A, KCNK5, KCNT2, KDM2A, KDM3B, KIAA1958, KIF18A, KIF18B, KIF20B, KIF21A, KIF24, KIF4A, KNL1, KNTC1, KPNB1, KRIT1, KRT19, KRT8, KRT81,
KYNU, LAMB1, LARGE1, LARP1, LARS1, LDHA, LDLRAD3, LETMD1, LGR4, LIMD1, LIN52, LIN7A, LLGL2, LMNA, LOC112694756, LPP, LRMDA, LRP8, LUC7L, MAD1L1, MAGI2, MAP2K6, MAP3K20, MARK3, MBD5,
MBTD1, MED13L, MELK, METTL15, MGAT5, MIS18BP1, MKI67, MLLT10, MON2, MPHOSPH9, MPP3, MRPS18B, MRPS27, MTUS1, MUC5AC, MUC5B, MYBL2, MYCBP2, MYDGF, MYO15B, MYO18A, MYO1D, MYO1E, NAA25, NACC1,
NAE1, NAP1L4, NBAS, NCAPD2, NCAPG2, NCKAP5, NCOA2, NCOA3, NCOR1, NEDD4L, NFIB, NHSL1, NINL, NIPBL, NIPSNAP2, NOP58, NOSTRIN, NPAS2, NPM1, NQO1, NR6A1, NRCAM, NRDC, NSD1, NSD2,
NTRK3, NUP107, NUP160, NUP210, NUSAP1, OGT, OLA1, OPHN1, OSBPL10, OSBPL3, P4HB, PA2G4, PARD3, PARPBP, PBX1, PCDHB16, PDE10A, PDE4B, PDE4D, PDE7B, PDE8A, PDIA6, PDS5A, PHB2, PHF21A,
PHGDH, PHIP, PIP4K2A, PKM, PKP4, PLCB4, PNKP, POLA1, POLR1A, PON2, POU2F1, PPIB, PPM1G, PPP3CA, PPP4R3A, PPP6R2, PRC1, PRDX1, PRKCA, PRKDC, PRKRIP1, PRMT1, PRPF40A, PRR11, PRRC2C,
PSAT1, PSMD8, PSME3IP1, PTGES3, PTGR1, PTMA, PTPN4, PUM3, PYGO1, R3HDM1, R3HDM2, RAB10, RABEP1, RABGAP1, RAD18, RAD51B, RAD9A, RANBP17, RBFOX3, RBL1, RBM25, RBM28, RBM39, RBM6, RBMX,
RCOR1, RDX, RFWD3, RICTOR, RNF213, RNF216, RNF43, RNGTT, RPL13A, RPL23, RPL23A, RPL37A, RPL6, RPLP0, RPLP1, RPLP2, RPRD2, RPS12, RPS2, RPS24, RPSA, RPTOR, RRP12, SECISBP2, SERBP1,
SERINC5, SERPINA2, SETD5, SF3B3, SFXN5, SH3D19, SH3PXD2A, SHANK2, SIL1, SIPA1L3, SLA2, SLC12A2, SLC16A4, SLC16A5, SLC1A5, SLC20A2, SLC22A3, SLC2A13, SLC38A10, SLC38A2, SLC39A11, SLC3A2, SLTM, SMAD6, SMC4,
SMCHD1, SMOX, SMYD3, SND1, SNRNP70, SNX5, SPATS2, SPIDR, SQSTM1, SRPK1, SRRM1, ST6GAL2, STX8, TACC2, TAF15, TALDO1, TBC1D8, TBL1X, TBX18, TCF20, TCF7L2, THOC2, THRB, THSD4, THSD7A,
TK1, TLK2, TMEM135, TMEM87A, TMPO, TNPO1, TNRC18, TOMM40, TOP1, TOP2A, TPI1, TPR, TPX2, TUBA1B, TUBB, UBA2, UBE2O, UBE3C, UGDH, UNC13A, UQCRH, USP15, USP3, USP34, USP36,
UTP20, UTP6, VMP1, VTI1A, VWA8, WAC, WDHD1, WDPCP, WDR20, WDR62, WWOX, XPO7, XRCC5, YARS1, ZCCHC8, ZFC3H1, ZNF146, ZNF346, ZNF367, ZNF518A, ZNF609, ZNF618, ZNF638, ZNRF3, ZRANB3
